Silenced gene: FBXO33
Species: Homo sapiens
Database: CM4AI KOLF21J CRISPRi Gene Perturbation Atlas, Harmonizome

Up-regulated genes (248):
ABCC9, ABCG4, ABHD15, ACOT12, ACTN1, ACTR1A, ADCY4, AGBL1, AKR1C2, ALDH1A1, ALDH3B1, ANKRD55, AP3B1, ARSI, ATP5F1B, ATP6V0D2, AVPR1B, B4GALNT1, BAHCC1, BMP8B, BPNT2, BSND, C19orf38, C1orf141, C20orf96,
C6orf118, CA5B, CATIP, CATSPERZ, CBY2, CCBE1, CCDC170, CD96, CDHR5, CEACAM5, CER1, CERKL, CFAP47, CFAP74, CHI3L1, COL17A1, COL23A1, CPEB3, CPO, CRHBP, CTH, DACH2, DDX51, DNAI2, EFCAB9,
EIF4E1B, EIF4EBP3, EMC9, ENTREP2, EPPIN, ERN2, ERVFRD-1, ERVW-1, FABP12, FAIM2, FAM180B, FBXO24, FCER2, FMO1, FMR1NB, FOXC2, FOXE1, FRAT1, FRG1, FZD1, GAD2, GARIN5A, GBP1, GBP2, GC,
GDA, GHRH, GNA15, GNRH1, GOLGA6L7, GPAT2, GPR37L1, GPR75, GPRASP3, GPRC5A, GPRC5D, GRIN1, H2BC21, HBG2, HLA-DMB, HNRNPDL, IL2RA, IMPG1, ISG20, ITGB3, ITPR2, KAZALD1, KHDC3L, KIAA1586, KLHL6,
KLK4, KRABD1, LDHC, LEP, LGALS12, LIPH, LIX1, LMO7, LRRTM2, LY6H, LYPD5, MAT2B, MEFV, MEIG1, MEIS2, MMP20, MPZL1, MROH6, MUSK, MX1, MYCT1, MYMX, MYPN, NDUFA1, NECTIN2,
NETO1, NIBAN3, NKPD1, NMBR, NME5, NPIPA7, NPIPA8, NPSR1, NR6A1, NUDT18, NXPH3, OPTC, PADI4, PASD1, PCDHB4, PCDHB6, PCP4L1, PGAM4, PIGV, PIK3C2G, PIP, PIRT, PLA1A, PLCZ1, PLEKHF2,
POTEI, PPP1R3D, PRAP1, PRG4, PRKAR1A, PRKRA, PRM1, PRND, PRSS21, PRSS50, PSEN1, PTER, PTPRH, PVRIG, R3HDML, RAB13, RASGRF1, RASSF5, RBBP8NL, RBM20, REP15, RGS13, RIIAD1, ROPN1B, RPL37,
RTL9, S100B, S100G, SCARF1, SCNN1D, SDR16C5, SEMG1, SERINC4, SERP2, SETD6, SETSIP, SIRT4, SKOR2, SLC11A1, SLC22A10, SLC25A45, SLC25A53, SLC38A3, SLC39A4, SLC4A9, SLC52A1, SLC5A11, SLC6A4, SMIM22, SMTNL2,
SNAPC1, ST6GALNAC2, STAB1, STAG2, STK16, SULT1A4, SYT5, TAF6, TBATA, TBC1D10C, TBPL2, TCF21, TFAP2A, THBD, TLCD2, TMCO2, TMEM184C, TMEM217, TMEM271, TMEM272, TNIP1, TNIP3, TOMM40, TOMM7, TRAF3IP3,
TRPV5, TTC17, TXNL4B, UBA52, UBQLN4, UCP3, ULK2, UNC45B, UPK1B, UPK3B, UPK3BL2, USP40, VILL, VTI1A, WFS1, WNT3A, ZBTB42, ZCCHC12, ZMYND12, ZNF37A, ZNF575, ZNF582, ZPBP
